Gene list: propantheline bromide-3352
Species: Homo sapiens
Database: Enrichr library Old CMAP
Set type: genes differentially expressed after treatment with a drug or compound
Resource: http://www.broadinstitute.org/cmap/

Up-regulated or higher (100):
- ADAMTS13 (ADAM metallopeptidase with thrombospondin type 1 motif 13)
- ADGRL1 (adhesion G protein-coupled receptor L1)
- ADORA1 (adenosine A1 receptor)
- AGAP2 (ArfGAP with GTPase domain, ankyrin repeat and PH domain 2)
- AGRP (agouti related neuropeptide)
- AHNAK (AHNAK nucleoprotein)
- ATG10 (autophagy related 10)
- BLTP3B (bridge-like lipid transfer protein family member 3B)
- BORCS6 (BLOC-1 related complex subunit 6)
- BTF3P11 (basic transcription factor 3 pseudogene 11)
- BUB1 (BUB1 mitotic checkpoint serine/threonine kinase)
- C1orf54 (chromosome 1 open reading frame 54)
- CCDC57 (coiled-coil domain containing 57)
- CD22 (CD22 molecule)
- CLDN17 (claudin 17)
- CLSTN3 (calsyntenin 3)
- CYP26B1 (cytochrome P450 family 26 subfamily B member 1)
- DHRS7 (dehydrogenase/reductase 7)
- DNAJC4 (DnaJ heat shock protein family (Hsp40) member C4)
- DNAJC6 (DnaJ heat shock protein family (Hsp40) member C6)
- DUSP10 (dual specificity phosphatase 10)
- EPHB4 (EPH receptor B4)
- EXPH5 (exophilin 5)
- FBXO21 (F-box protein 21)
- FGL2 (fibrinogen like 2)
- FLJ42627 (uncharacterized LOC645644)
- FN1 (fibronectin 1)
- GDPD2 (glycerophosphodiester phosphodiesterase domain containing 2)
- GP5 (glycoprotein V platelet)
- GPR135 (G protein-coupled receptor 135)
- GSPT2 (G1 to S phase transition 2)
- HCFC1 (host cell factor C1)
- HEG1 (heart development protein with EGF like domains 1)
- HSF1 (heat shock transcription factor 1)
- HSF2BP (heat shock transcription factor 2 binding protein)
- IGFBP5 (insulin like growth factor binding protein 5)
- IL36G (interleukin 36 gamma)
- IQCC (IQ motif containing C)
- IRF2BP1 (interferon regulatory factor 2 binding protein 1)
- KDM4B (lysine demethylase 4B)
- KDM8 (lysine demethylase 8 (putative))
- KIAA1659
- KIF5A (kinesin family member 5A)
- KIFC3 (kinesin family member C3)
- KLF12 (KLF transcription factor 12)
- KLHL22 (kelch like family member 22)
- KRTAP2-4 (keratin associated protein 2-4)
- LAMP1 (lysosome associated membrane protein 1)
- LOC647288
- LUZP1 (leucine zipper protein 1)
- MAOB (monoamine oxidase B)
- MAP3K1 (mitogen-activated protein kinase kinase kinase 1)
- MEGF6 (multiple EGF like domains 6)
- MGAT3 (beta-1,4-mannosyl-glycoprotein 4-beta-N-acetylglucosaminyltransferase)
- MT4 (metallothionein 4)
- MTA1 (metastasis associated 1)
- MTHFR (methylenetetrahydrofolate reductase)
- MYL4 (myosin light chain 4)
- MYO15A (myosin XVA)
- NIPAL3 (NIPA like domain containing 3)
- NME5 (NME/NM23 family member 5)
- NR2F1 (nuclear receptor subfamily 2 group F member 1)
- NR4A2 (nuclear receptor subfamily 4 group A member 2)
- ORAI2 (ORAI calcium release-activated calcium modulator 2)
- PARP3 (poly(ADP-ribose) polymerase family member 3)
- PCDH1 (protocadherin 1)
- PDPN (podoplanin)
- PER3 (period circadian regulator 3)
- PHOX2B (paired like homeobox 2B)
- PIGR (polymeric immunoglobulin receptor)
- POMT2 (protein O-mannosyltransferase 2)
- PPP2R1B (protein phosphatase 2 scaffold subunit Abeta)
- PURA (purine rich element binding protein A)
- RALBP1 (ralA binding protein 1)
- RGS12 (regulator of G protein signaling 12)
- RIMS2 (regulating synaptic membrane exocytosis 2)
- RORC (RAR related orphan receptor C)
- S100A7 (S100 calcium binding protein A7)
- SARM1 (sterile alpha and TIR motif containing 1)
- SLC12A4 (solute carrier family 12 member 4)
- SLC24A2 (solute carrier family 24 member 2)
- SLC24A3 (solute carrier family 24 member 3)
- SLC30A10 (solute carrier family 30 member 10)
- SLC9A5 (solute carrier family 9 member A5)
- SLCO1C1 (solute carrier organic anion transporter family member 1C1)
- SPOCK2 (SPARC (osteonectin), cwcv and kazal like domains proteoglycan 2)
- SYT13 (synaptotagmin 13)
- TAT (tyrosine aminotransferase)
- TBCD (tubulin folding cofactor D)
- TENM1 (teneurin transmembrane protein 1)
- TLE4 (TLE family member 4, transcriptional corepressor)
- TMEM63A (transmembrane protein 63A)
- TRIM68 (tripartite motif containing 68)
- TSC22D2 (TSC22 domain family member 2)
- WNT10B (Wnt family member 10B)
- XAF1 (XIAP associated factor 1)
- ZC3H7B (zinc finger CCCH-type containing 7B)
- ZNF442 (zinc finger protein 442)
- ZNF611 (zinc finger protein 611)
- ZZEF1 (zinc finger ZZ-type and EF-hand domain containing 1)

Down-regulated or lower (100):
- AAAS (aladin WD repeat nucleoporin)
- ABHD17A (abhydrolase domain containing 17A, depalmitoylase)
- ACTN4 (actinin alpha 4)
- ADAM15 (ADAM metallopeptidase domain 15)
- ALDH18A1 (aldehyde dehydrogenase 18 family member A1)
- ANKFY1 (ankyrin repeat and FYVE domain containing 1)
- ARRB1 (arrestin beta 1)
- ASAP1 (ArfGAP with SH3 domain, ankyrin repeat and PH domain 1)
- AUP1 (AUP1 lipid droplet regulating VLDL assembly factor)
- BMAL2 (basic helix-loop-helix ARNT like 2)
- BSG (basigin (Ok blood group))
- CAMK1 (calcium/calmodulin dependent protein kinase I)
- CDC37 (cell division cycle 37, HSP90 cochaperone)
- CEP85 (centrosomal protein 85)
- CGA (glycoprotein hormones, alpha polypeptide)
- CIDEC (cell death inducing DFFA like effector c)
- CLN6 (CLN6 transmembrane ER protein)
- CUEDC1 (CUE domain containing 1)
- CWF19L1 (CWF19 like cell cycle control factor 1)
- DBNDD1 (dysbindin domain containing 1)
- DCLRE1A (DNA cross-link repair 1A)
- DDA1 (DET1 and DDB1 associated 1)
- DHX8 (DEAH-box helicase 8)
- DPM2 (dolichyl-phosphate mannosyltransferase subunit 2, regulatory)
- EDC3 (enhancer of mRNA decapping 3)
- EIF2S3 (eukaryotic translation initiation factor 2 subunit gamma)
- ERF (ETS2 repressor factor)
- ERN2 (endoplasmic reticulum to nucleus signaling 2)
- EXOC5 (exocyst complex component 5)
- FBXO31 (F-box protein 31)
- FNTB (farnesyltransferase, CAAX box, subunit beta)
- FOXRED2 (FAD dependent oxidoreductase domain containing 2)
- GDAP1 (ganglioside induced differentiation associated protein 1)
- GDE1 (glycerophosphodiester phosphodiesterase 1)
- GPX2 (glutathione peroxidase 2)
- GSTCD (glutathione S-transferase C-terminal domain containing)
- GTF2I (general transcription factor IIi)
- GUSBP3 (GUSB pseudogene 3)
- HP1BP3 (heterochromatin protein 1 binding protein 3)
- INCENP (inner centromere protein)
- IRF1 (interferon regulatory factor 1)
- ITGA2 (integrin subunit alpha 2)
- KCNK15 (potassium two pore domain channel subfamily K member 15)
- KLC2 (kinesin light chain 2)
- KYAT1 (kynurenine aminotransferase 1)
- LIG4 (DNA ligase 4)
- LINC03124 (long independently transcribed non-coding RNA 3124)
- LOC100292959
- LSM14B (LSM family member 14B)
- MAP3K14 (mitogen-activated protein kinase kinase kinase 14)
- MBTPS2 (membrane bound transcription factor peptidase, site 2)
- MOCS3 (molybdenum cofactor synthesis 3)
- MPDU1 (mannose-P-dolichol utilization defect 1)
- NOL12 (nucleolar protein 12)
- NPY5R (neuropeptide Y receptor Y5)
- OAS3 (2'-5'-oligoadenylate synthetase 3)
- P2RX4 (purinergic receptor P2X 4)
- PCBD1 (pterin-4 alpha-carbinolamine dehydratase 1)
- PCDHGB5 (protocadherin gamma subfamily B, 5)
- PCSK7 (proprotein convertase subtilisin/kexin type 7)
- PILRB (paired immunoglobin like type 2 receptor beta)
- PLCG2 (phospholipase C gamma 2)
- PLP2 (proteolipid protein 2)
- PLPP2 (phospholipid phosphatase 2)
- POGK (pogo transposable element derived with KRAB domain)
- POLR2J2 (RNA polymerase II subunit J2)
- PSENEN (presenilin enhancer, gamma-secretase subunit)
- RELB (RELB proto-oncogene, NF-kB subunit)
- RHOC (ras homolog family member C)
- SCYL2 (SCY1 like pseudokinase 2)
- SEMA4A (semaphorin 4A)
- SH3BGRL3 (SH3 domain binding glutamate rich protein like 3)
- SH3GLB2 (SH3 domain containing GRB2 like, endophilin B2)
- SIX1 (SIX homeobox 1)
- SLC20A2 (solute carrier family 20 member 2)
- SLC35H1 (solute carrier family 35 member H1)
- SPRYD7 (SPRY domain containing 7)
- ST6GALNAC4 (ST6 N-acetylgalactosaminide alpha-2,6-sialyltransferase 4)
- SYTL2 (synaptotagmin like 2)
- TCP11L1 (t-complex 11 like 1)
- TECR (trans-2,3-enoyl-CoA reductase)
- THEM6 (thioesterase superfamily member 6)
- TICAM1 (TIR domain containing adaptor molecule 1)
- TMEM230 (transmembrane protein 230)
- TMEM242 (transmembrane protein 242)
- TMUB2 (transmembrane and ubiquitin like domain containing 2)
- TNFRSF12A (TNF receptor superfamily member 12A)
- TOMM22 (translocase of outer mitochondrial membrane 22)
- TOP6BL (TOP6B like initiator of meiotic double strand breaks)
- TRIM25 (tripartite motif containing 25)
- TSPAN1 (tetraspanin 1)
- TTLL1 (TTL family tubulin polyglutamylase complex subunit L1)
- VPS11 (VPS11 core subunit of CORVET and HOPS complexes)
- WDR4 (WDR4 tRNA N7-guanosine methyltransferase non-catalytic subunit)
- YIPF5 (Yip1 domain family member 5)
- ZMAT3 (zinc finger matrin-type 3)
- ZNF227 (zinc finger protein 227)
- ZNF250 (zinc finger protein 250)
- ZNF35 (zinc finger protein 35)
- ZNF516 (zinc finger protein 516)
